Gene set: C2CD2L
Species: Homo sapiens
Database: Harmonizome dataset CM4AI KOLF21J CRISPRi Gene Perturbation Atlas
Description: C2CD2-like.  (NCBI Entrez Gene Database, 9854)
Set type: gene perturbation
Association: gene-gene perturbation associations by differential expression of gene A following perturbation of gene B
Measurement: gene expression by RNA-seq

Increased expression (232):
SECTM1, MS4A4A, IZUMO3, XAF1, IGFL4, FCGR1A, TXNDC8, BTLA, RRAD, SLC25A41, KCNJ9, WDR87, FGD2, SLC5A7, TBX20, P2RY2, NRN1, NTRK1, HLF, CD274, SELPLG, LRRD1, CEMP1, SLC6A1, PAX8,
BMP8B, CRX, DLX4, SPINK13, TREML2, NCCRP1, CRYGB, B3GNT3, PRDM16, PTGS1, MYO16, ACTL7A, UBA7, ARPP21, ARHGAP36, APOA2, CD300A, GYPB, ADAD2, BIRC3, ADAMTSL5, ABCG5, PTGER2, PCDH8, CSNK2A3,
SPATA31G1, GRAMD1A, HBG2, PNLIPRP2, RHCE, RHCG, POM121L2, SPRR2A, FMO1, PLCZ1, ABCC11, YIPF7, RAG1, NECTIN4, SPMIP10, ERLN, STRIT1, DPEP2NB, REELD1, C17orf113, GSTT4, CATSPERZ, AJM1, VSIR, IQCF2,
PIRT, GZMA, TPTE, HAPLN2, NPIPB9, CXCL16, ULBP1, OR9H1, DSG1, MAGEB2, DMP1, PDE1B, ESR1, INSRR, FOXC2, TSPAN8, F5, SYT15, NPIPB7, GTSF1, GSC, OVOL1, EXOC3L4, SLC12A3, PTPRQ,
THEMIS, TMIGD3, ANKRD63, NOX3, NOX1, TIGD3, RNASE11, GOLGA6B, PKDREJ, TMED6, MCCD1, CPSF4L, CXCR4, TNR, OR4D10, PDCD1, FOSB, ZMYND15, CPO, GBA3, SMIM22, DYTN, SPTBN5, COX7B2, BCO1,
IL40, SERPINB3, MEIS1, OTP, CASQ1, LAMB3, GBX2, CCDC78, BTG4, GOLGA8N, TYR, NKX6-2, MYLK2, MS4A7, PATE4, EGR2, SST, CTXN2, SLC17A8, EPHA5, CRHBP, PRH2, CFB, GH1, AQP10,
DSPP, G6PC2, IL17B, CLPSL1, KRTAP13-4, NLRP6, OR56B4, TGM3, TRPM5, TEX38, NLRP1, OR14A16, MYOZ2, LRRC38, CLCNKA, C5AR2, ASCL1, TBC1D28, CD22, MIXL1, MT1M, FGF7, SCN3A, WBP2NL, RBM20,
C10orf95, ACVR1C, HELZ2, NUBP2, ADCY2, SYNDIG1, MCRIP1, LPCAT2, RPS15A, TPRG1, ATP6V0D1, NHLH2, TMEFF1, ZNF597, RNF185, ROCK1, RGL1, MARCHF10, SELENBP1, MAN2C1, DDB1, RAB5A, CNPY4, SMOC2, IL16,
AMBP, GBX1, HSPD1, PARD6B, TBC1D25, OR8D4, PLIN4, ETNPPL, ZNF536, INHA, CCDC163, HOGA1, NOL3, PPP1R3D, SMTNL1, GPR22, FAT2, ARSI, MDC1, TINF2, TRPM1, SH3YL1, C1orf54, SKIL, ZZZ3,
NSF, RAD21, HPN, ADAMTS12, TALDO1, PRKAB1, GCFC2

Decreased expression (98):
DCAF12L2, OR2AG2, HSD3B7, KLLN, CHTF8, PSD4, PSTPIP1, ANGPTL4, AOC3, FBXO32, CAPN11, SLC22A25, GABRD, NPIPA6, RAMACL, SMIM36, CFAP52, S100B, SAXO4, TMEM233, GRIN3B, ZNF823, SFRP1, PLPP7, UPF1,
CACHD1, TEF, SLC25A35, CFAP77, WNT3, IFTAP, MRPL19, EHD4, SF3A3, CLVS1, COL4A3, WNK3, MRPS35, RBM34, RUNDC3B, CFAP210, LRRIQ1, FOXP2, RCAN2, BACE1, APOLTP, TSR2, EIF5AL1, NUDT1, SINHCAF,
AEBP2, SRGAP3, TVP23C, CLHC1, PREX1, TMEM144, KDM1A, CCDC28A, CHD7, RHOT2, PLAAT3, PIP5K1B, E2F3, ZBTB47, DOP1B, MANSC4, STX12, FSCN3, HMCES, PTGES3, ST6GAL1, CCT4, LY6G5B, NXNL2, RGS22,
ALKBH4, ZSCAN29, COL4A6, ARAP3, BTBD9, ADH5, LCOR, UBQLN1, BRAP, ANG, PCSK4, PANX2, ZNF17, C11orf58, SLC12A8, CLDN6, MCTS1, MAP2K5, SFRP2, TET1, TIA1, COA6, SMG8
